# HMGN3 (DataSet_02_045)

Organism: Homo sapiens
Source: KnockTF
Method: differential expression after knockdown or knockout of a transcription factor or cofactor; direction is not given

Most changed genes, in the source's order (500):
DPP6 KRT78 DTX1 GRIK3 PODN B3GALT5 SNAP91 CHRFAM7A PADI1 LILRB1 ADAMTS18 MOG ISM2 SLC47A1 CHRNA3 MUC6 PRKG1 CHIT1 SIDT1 SNORA8 GGTLC2 WBP2NL NOS1 SCNN1B CD300LG
MARCHF10 KCNQ2 FAT3 PPEF2 BEND4 ATP6V1G2 PSD3 PROM2 B3GAT1 FLI1 DPYSL5 EMX2OS TDRD10 INMT KCNH6 LILRB4 CD34 PRELP ZNF462 SLC22A6 RIMKLA MYO1H PAX5 SLC34A1 GDNF
NAALADL2 GLDC DBIL5P2 TAGAP SRL SMO IGFBP2 PARVG C1QL2 MPPED2 COL4A1 OR8G1 OR11A1 EPB41L4A ADCY2 RDH8 ABCG5 TAF1L RET MATN3 NR5A2 WWC1 TNC DAB2IP DNAH2
PKHD1L1 CRX ITK ZNF214 GRM4 CGNL1 MRO RGS8 HUNK PLA2G10 FCAR LMO3 KLK5 STOX2 RFX4 HOXD3 VAT1L LOC339803 SEPTIN4 DNAH6 SIX3 TACSTD2 ESR1 COL20A1 DBH
KCNJ18 EPHA1 NANOS2 GALNT17 EFEMP1 KRTAP10-11 NECAB2 AGXT SLC4A4 SOX9 GOLGA6A GBX1 AP1M2 GPR32 SPSB4 ACAN LOC283731 F2 NLRP7 SEZ6 ADAM12 GSDMA LPP OR1A1 UMODL1
JAG1 ARSJ STEAP4 UMOD PLCXD2 CLMB DDX25 SYT8 SHE ATP1A2 TRIM31 CCKBR VSX1 MYO5C GRM7 SYDE1 ELSPBP1 SLC7A9 CNTN2 CHRNA4 ABCC12 TDRD9 NLRP3 CIROZ A2M
ZHX2 ANKRD36BP2 COL27A1 GLB1L3 LY6D MALL SLC22A11 RSPH10B LRRC15 NHERF4 CTAG1B SFTPB LAMA3 OR7D4 CACNG4 CDH6 ZAN AZGP1 P2RY6 OR2T12 SPON1 SLC5A10 CHST8 NPY5R TMEM132C
ELN NRSN1 MIXL1 PIK3R5 USHBP1 LMX1B PRDM5 CADPS CYP4F22 SHISA9 NAV3 LOC730668 MFAP2 SLC38A11 LEP FAM47A CACNA1A EPB41L3 NRG1 FBLN7 KRTAP5-3 SIRPB1 PRRX1 SORBS2 HKDC1
FSIP2 KLK3 TULP1 GCGR SDK1 APOA2 FER1L4 LGI3 ABCG4 MYT1L FCAMR MSH4 HAL FXYD3 TUBA3E ASPG ITPK1-AS1 CCDC40 FA2H LRRTM4 ZNF382 CCDC190 ZNRF4 B3GNT7 TBC1D3P2
SPACA4 FXYD6 DPYSL3 NOVA1 FLG ST6GAL2 HS3ST4 GABRA5 GNLY DZIP1 OC90 CRIP3 TIMP2 EYA2 CELSR1 SLC22A2 FAM131B ALOX15 ITIH3 INSM2 GPR149 MBD3L2 SMCR5 FCRL3 ALPP
INHBB SPNS3 VSX2 PTPRG EGFR ZMAT4 OR2A12 CDHR3 GPR25 KRTAP1-5 OR9G4 TNFRSF25 C16orf54 SEZ6L ONECUT1 ZIC4 OR2V2 BTBD16 ROBO4 FUT6 COL5A3 NPTX2 PRMT8 ARHGAP40 GALNT13
C1orf115 FBXO40 ADAMTS15 KCNA3 NHS CD6 TMEM130 MYOM3 BARX2 WFDC1 ZC3HAV1L TMEM174 GAS1 RNF186 MRGPRF KRTAP11-1 ENPP2 MBP SLIT2 RASGRF1 IRAK3 KCNIP3 ATP6V1B1 CPN1 ZNF831
ALDH3B2 LRRC4C PRTG ARSI TLX1NB ADRA2B CGREF1 SEMA5B KRTAP17-1 FZD10 SACK1C OR4D10 CCL3L3 SIGLEC1 GRIA3 SLC24A4 CYP4F8 FGF19 KLHL33 KRTAP5-8 CDH3 FGF23 KLK10 LOC284632 BASP1
SPATA21 PRDM6 ACSS3 ANGPTL2 UNC80 NMNAT2 SHANK2 PCOLCE2 CLDN19 BDKRB2 OR5AU1 ZNF829 TMPRSS6 NKAPL IGLL5 TMEM61 C1QC PDE6A TEKTL1 UPK2 KIF12 DMP1 RBFOX1 WDR72 NEUROG2
LAMA4 C10orf67 CRHR1 FER1L5 MSLN LSP1 AIF1L ZNF423 JPH1 CLNK B4GALT6 ZNF385B STXBP5L LPO OR7G2 ADAM32 ETV3L CCT8L2 IL22RA1 NRG2 RNF125 CCKAR TBX21 LRRN1 ABCC8
ENPP7 FAM153A CTRB2 HDAC9 PAK3 ADAMTS8 JPH2 FHL1 SOX2 GSX2 PRSS33 CAMK2B KLK9 BMX RGS6 H1-0 FAM99A NEFL RBFOX3 GPC5 LHFPL4 CLIC5 LY9 GRM6 H2AB1
LILRB5 VRTN NEURL3 SIRPB2 KCNN2 SLC1A2 PADI3 NEK10 CLEC5A PRODH CRISPLD2 DNAH9 SLC17A9 ADAMTS2 SCN1A AMPH NLRP12 PPP1R1B ACTL6B CAV3 SLC1A6 RAB36 KIAA1217 AMOT CDO1
MAEL PRSS12 RBM44 CD163 TSHZ2 HLA-G C8orf34 SCARNA16 LOC100240735 SMTNL2 FBXW10B DPEP3 CYP8B1 ANTXRL GABRD PGLYRP2 FLVCR2 LCT AUTS2 AIRE LRRC10B TMEM213 PLA2G2F IRF5 SLC13A5
ALDH8A1 GRAMD1B CCDC85A GATA4 AADACL3 AJAP1 H4C12 CSMD2 KRT17 HIGD2B LIN7A IRX4 BCL11B DSG3 SKAP1 DPY19L2P2 ALOXE3 LOC284798 RPLP0P2 INGX IL20RA MOBP ZNF536 CACNA1D CTNND2
HHIPL1 EDN2 CBLC OR10H1 ECE2 SFRP2 ADAMTS16 KRT14 PCDH18 CGB7 CUX2 DLGAP1 EYA4 CCDC63 MARVELD3 ZNF835 SFTPA2 KCNE1 ADCYAP1R1 PTPN5 PLA2G4D NTNG1 IHO1 SLC6A10P GAS2L2
